Gene set: Triamcinolone_HepG2/C3A
Species: Homo sapiens
Database: Harmonizome dataset Tahoe Therapeutics Tahoe 100M Perturbation Atlas
Description: Triamcinolone perturbation in HepG2/C3A cell line (Tahoe Therapeutics)
Set type: drug perturbation
Association: gene-drug perturbation associations by differential expression of gene following drug perturbation
Measurement: gene expression by RNA-seq

Increased expression (100):
- IGF2 (insulin like growth factor 2)
- APOB (apolipoprotein B)
- ERRFI1 (ERBB receptor feedback inhibitor 1)
- FN1 (fibronectin 1)
- PLCB1 (phospholipase C beta 1)
- DSPP (dentin sialophosphoprotein)
- VEGFA (vascular endothelial growth factor A)
- RALGAPA2 (Ral GTPase activating protein catalytic subunit alpha 2)
- IGFBP1 (insulin like growth factor binding protein 1)
- MYH9 (myosin heavy chain 9)
- EEF2 (eukaryotic translation elongation factor 2)
- MACF1 (microtubule actin crosslinking factor 1)
- EPAS1 (endothelial PAS domain protein 1)
- BHLHE40 (basic helix-loop-helix family member e40)
- ELL2 (elongation factor for RNA polymerase II 2)
- PLOD2 (procollagen-lysine,2-oxoglutarate 5-dioxygenase 2)
- SPTBN1 (spectrin beta, non-erythrocytic 1)
- PLEC (plectin)
- EIF3A (eukaryotic translation initiation factor 3 subunit A)
- TNS1 (tensin 1)
- SMAD3 (SMAD family member 3)
- AFDN (afadin, adherens junction formation factor)
- NEDD9 (neural precursor cell expressed, developmentally down-regulated 9)
- A2M (alpha-2-macroglobulin)
- SORL1 (sortilin related receptor 1)
- MAP4K4 (mitogen-activated protein kinase kinase kinase kinase 4)
- HIVEP2 (HIVEP zinc finger 2)
- C3 (complement C3)
- CHST15 (carbohydrate sulfotransferase 15)
- DDIT4 (DNA damage inducible transcript 4)
- KDM3A (lysine demethylase 3A)
- EEF1A1 (eukaryotic translation elongation factor 1 alpha 1)
- SOD2 (superoxide dismutase 2)
- UBR4 (ubiquitin protein ligase E3 component n-recognin 4)
- BTAF1 (B-TFIID TATA-box binding protein associated factor 1)
- IGF2BP2 (insulin like growth factor 2 mRNA binding protein 2)
- DOCK5 (dedicator of cytokinesis 5)
- RBM39 (RNA binding motif protein 39)
- PTP4A1 (protein tyrosine phosphatase 4A1)
- TNFSF14 (TNF superfamily member 14)
- HNRNPU (heterogeneous nuclear ribonucleoprotein U)
- RPL3 (ribosomal protein L3)
- EIF4B (eukaryotic translation initiation factor 4B)
- CFB (complement factor B)
- FAM13A (family with sequence similarity 13 member A)
- ABCA5 (ATP binding cassette subfamily A member 5)
- PTTG1IP (PTTG1 interacting protein)
- NEDD4L (NEDD4 like E3 ubiquitin protein ligase)
- IQSEC1 (IQ motif and Sec7 domain ArfGEF 1)
- ARHGAP9 (Rho GTPase activating protein 9)
- ARFGEF2 (ARF guanine nucleotide exchange factor 2)
- JUN (Jun proto-oncogene, AP-1 transcription factor subunit)
- NAMPT (nicotinamide phosphoribosyltransferase)
- CAMTA1 (calmodulin binding transcription activator 1)
- SF3B1 (splicing factor 3b subunit 1)
- KCMF1 (potassium channel modulatory factor 1)
- DNAH5 (dynein axonemal heavy chain 5)
- NFE2L1 (NFE2 like bZIP transcription factor 1)
- GALNT2 (polypeptide N-acetylgalactosaminyltransferase 2)
- CEP250 (centrosomal protein 250)
- RAD21 (RAD21 cohesin complex component)
- HNRNPA1 (heterogeneous nuclear ribonucleoprotein A1)
- FAT1 (FAT atypical cadherin 1)
- LRRTM4 (leucine rich repeat transmembrane neuronal 4)
- ITPR2 (inositol 1,4,5-trisphosphate receptor type 2)
- JAK1 (Janus kinase 1)
- SERPINE1 (serpin family E member 1)
- PTPRN2 (protein tyrosine phosphatase receptor type N2)
- SOS1 (SOS Ras/Rac guanine nucleotide exchange factor 1)
- RRBP1 (ribosome binding protein 1)
- TNIP1 (TNFAIP3 interacting protein 1)
- SPAG9 (sperm associated antigen 9)
- HLF (HLF transcription factor, PAR bZIP family member)
- CCNY (cyclin Y)
- HUWE1 (HECT, UBA and WWE domain containing E3 ubiquitin protein ligase 1)
- HSPA12A (heat shock protein family A (Hsp70) member 12A)
- HOOK2 (hook microtubule tethering protein 2)
- SVIL (supervillin)
- PPP1R15A (protein phosphatase 1 regulatory subunit 15A)
- NDUFV2 (NADH:ubiquinone oxidoreductase core subunit V2)
- PPP1CB (protein phosphatase 1 catalytic subunit beta)
- ARHGEF12 (Rho guanine nucleotide exchange factor 12)
- DSCAM (DS cell adhesion molecule)
- PDZD8 (PDZ domain containing 8)
- PACSIN2 (protein kinase C and casein kinase substrate in neurons 2)
- SYNE1 (spectrin repeat containing nuclear envelope protein 1)
- HIVEP1 (HIVEP zinc finger 1)
- SHB (SH2 domain containing adaptor protein B)
- RPL38 (ribosomal protein L38)
- NONO (non-POU domain containing octamer binding)
- MTUS1 (microtubule associated scaffold protein 1)
- APP (amyloid beta precursor protein)
- MATR3 (matrin 3)
- PER2 (period circadian regulator 2)
- HSPA8 (heat shock protein family A (Hsp70) member 8)
- NKD1 (NKD inhibitor of Wnt signaling pathway 1)
- TF (transferrin)
- WAPL (WAPL cohesin release factor)
- SRRM2 (serine/arginine repetitive matrix 2)
- GPAM (glycerol-3-phosphate acyltransferase, mitochondrial)

Decreased expression (100):
SERPINA1 SERPINA3 AKAP12 APOA2 HMGA1 MT2A TMSB10 TPT1 PLIN2 FRMD5 DCBLD2 GAPDH RPS6 ENO1 ZBTB20 AHSG MAML2 GMDS VCL EHBP1 RPS24 ASPH TIMP1 MARCKS ITGAV
FTL SLC38A2 DST PTCHD4 RPL23 RPL35A RPS19 RPL37A SOX5 TMEM123 CAMK2N1 PARD3 NPAS2 RPS21 TM4SF1 RPL11 RPL31 PDLIM5 TPM4 PERP RPS8 RPL34 ISG15 POTEF SCD
LYZ RPS14 RPLP2 ATXN1 IFITM1 GNAS RPL9 S100A9 MAP1B STAT1 IFI6 RPL28 AMBP PHLDA1 UBC CNKSR3 RPS12 ERO1A HLA-A HSP90AA1 PRKCA RPS5 ATP1B1 EIF2AK2 RPL12
DLC1 ZFP36L1 PFN1 FMNL2 GK RPS23 ARIH1 RPS29 ACTG1 RPS27A PTMA MKLN1 SRGAP1 PITPNC1 PKM MAGI2 DTNA RPLP1 TRAM1 RPS6KA3 RPL27 SOX4 RPS3 GPC3 NHSL1
